Organism: Homo sapiens
Source: Enrichr library LINCS L1000 Chem Pert
Set type: genes differentially expressed after treatment with a drug or compound
Resource: https://clue.io/

Up-regulated or higher (53):
HIC2, KIF5C, LMX1B, CYLD, FAM131B, ALB, ATN1, DIPK2B, PRKCI, KRT10, RTN3, GNAS, GYG2, CEP135, CD163, CLASP2, PRL, ARHGAP33, LHCGR, PTPRJ, PPID, CPOX, TOR1AIP1, CYP2A7, TNK2,
MTCL1, KCNK15, ASPN, PTPN13, DHX38, ZNF132, ALDH4A1, ADRA1A, FGA, PTPRF, BICD2, TNFAIP8, FN1, DDIT4, HBB, KRT4, ASB4, SEC23A, CAD, IL16, BTBD7, MAPRE3, LRPAP1, CPNE6, SULT1E1,
CWC25, OAT, CASP6

Down-regulated or lower (44):
- AFF3 (ALF transcription elongation factor 3)
- AJAP1 (adherens junctions associated protein 1)
- ANKRD12 (ankyrin repeat domain 12)
- APOOL (apolipoprotein O like)
- ATG3 (autophagy related 3)
- ATXN10 (ataxin 10)
- BRCA2 (BRCA2 DNA repair associated)
- CACNB1 (calcium voltage-gated channel auxiliary subunit beta 1)
- CASKIN2 (CASK interacting protein 2)
- CASP3 (caspase 3)
- CD81 (CD81 molecule)
- CENPC (centromere protein C)
- CHL1 (cell adhesion molecule L1 like)
- CLN3 (CLN3 lysosomal/endosomal transmembrane protein, battenin)
- COPZ2 (coat protein complex I subunit zeta 2)
- CORO1A (coronin 1A)
- DCAF6 (DDB1 and CUL4 associated factor 6)
- DDR2 (discoidin domain receptor tyrosine kinase 2)
- DNAJC6 (DnaJ heat shock protein family (Hsp40) member C6)
- DNTTIP2 (deoxynucleotidyltransferase terminal interacting protein 2)
- DPY19L1 (dpy-19 like C-mannosyltransferase 1)
- EBF2 (EBF transcription factor 2)
- EML3 (EMAP like 3)
- EP300 (EP300 lysine acetyltransferase)
- ETV6 (ETS variant transcription factor 6)
- FLAD1 (flavin adenine dinucleotide synthetase 1)
- FN1 (fibronectin 1)
- GNPDA1 (glucosamine-6-phosphate deaminase 1)
- HADHB (hydroxyacyl-CoA dehydrogenase trifunctional multienzyme complex subunit beta)
- HLA-DMA (major histocompatibility complex, class II, DM alpha)
- HSPH1 (heat shock protein family H (Hsp110) member 1)
- ICAM3 (intercellular adhesion molecule 3)
- KIAA0753 (KIAA0753)
- KIF14 (kinesin family member 14)
- KNOP1 (lysine rich nucleolar protein 1)
- MBNL1 (muscleblind like splicing regulator 1)
- MELK (maternal embryonic leucine zipper kinase)
- NOLC1 (nucleolar and coiled-body phosphoprotein 1)
- OXCT1 (3-oxoacid CoA-transferase 1)
- PAX8 (paired box 8)
- PGRMC1 (progesterone receptor membrane component 1)
- RNMT (RNA guanine-7 methyltransferase)
- STX1A (syntaxin 1A)
- ZNF586 (zinc finger protein 586)

Set: CPC014 HEPG2 6H-e3380-10.0
